Gene list: cytisine-2759
Species: Homo sapiens
Database: Harmonizome dataset CMAP Signatures of Differentially Expressed Genes for Small Molecules
Set type: small molecule perturbation
Association: gene-small molecule associations by differential expression of gene following small molecule perturbation
Measurement: gene expression by microarray

Increased expression (99):
- WDTC1 (WD and tetratricopeptide repeats 1)
- MARK4 (microtubule affinity regulating kinase 4)
- CYP2C8 (cytochrome P450 family 2 subfamily C member 8)
- ANKMY1 (ankyrin repeat and MYND domain containing 1)
- ZSCAN18 (zinc finger and SCAN domain containing 18)
- RBMS2 (RNA binding motif single stranded interacting protein 2)
- PVR (PVR cell adhesion molecule)
- NRF1 (nuclear respiratory factor 1)
- C1orf56 (chromosome 1 open reading frame 56)
- SRSF5 (serine and arginine rich splicing factor 5)
- VAMP2 (vesicle associated membrane protein 2)
- CGA (glycoprotein hormones, alpha polypeptide)
- SCAPER (S-phase cyclin A associated protein in the ER)
- ADAMTS13 (ADAM metallopeptidase with thrombospondin type 1 motif 13)
- KLK8 (kallikrein related peptidase 8)
- BCR (BCR activator of RhoGEF and GTPase)
- FSCN1 (fascin actin-bundling protein 1)
- UPK3B (uroplakin 3B)
- RAD54L2 (RAD54 like 2)
- SARM1 (sterile alpha and TIR motif containing 1)
- PPP5C (protein phosphatase 5 catalytic subunit)
- VPS37A (VPS37A subunit of ESCRT-I)
- NKX3-2 (NK3 homeobox 2)
- APBA2 (amyloid beta precursor protein binding family A member 2)
- EVA1B (eva-1 homolog B)
- CD200 (CD200 molecule)
- COL7A1 (collagen type VII alpha 1 chain)
- PRKACG (protein kinase cAMP-activated catalytic subunit gamma)
- ENO3 (enolase 3)
- KBTBD11 (kelch repeat and BTB domain containing 11)
- TIAL1 (TIA1 cytotoxic granule associated RNA binding protein like 1)
- ARC (activity regulated cytoskeleton associated protein)
- FGFR1 (fibroblast growth factor receptor 1)
- ATP6V0A2 (ATPase H+ transporting V0 subunit a2)
- XPNPEP2 (X-prolyl aminopeptidase 2)
- LIMCH1 (LIM and calponin homology domains 1)
- ING2 (inhibitor of growth family member 2)
- RPL10 (ribosomal protein L10)
- TCF3 (transcription factor 3)
- CASP1 (caspase 1)
- KRT19P2 (keratin 19 pseudogene 2)
- IL1B (interleukin 1 beta)
- RUNDC3A (RUN domain containing 3A)
- COL1A1 (collagen type I alpha 1 chain)
- MORN1 (MORN repeat containing 1)
- QPCTL (glutaminyl-peptide cyclotransferase like)
- TRAF2 (TNF receptor associated factor 2)
- N4BP1 (NEDD4 binding protein 1)
- FHL1 (four and a half LIM domains 1)
- SLC6A6 (solute carrier family 6 member 6)
- CRMP1 (collapsin response mediator protein 1)
- IFI6 (interferon alpha inducible protein 6)
- DOCK6 (dedicator of cytokinesis 6)
- C19orf73 (chromosome 19 open reading frame 73)
- ZC2HC1C (zinc finger C2HC-type containing 1C)
- H3C12 (H3 clustered histone 12)
- ANG (angiogenin)
- ZNF493 (zinc finger protein 493)
- KRT17 (keratin 17)
- ACADS (acyl-CoA dehydrogenase short chain)
- PTPRCAP (protein tyrosine phosphatase receptor type C associated protein)
- PLA2G2A (phospholipase A2 group IIA)
- NSD3 (nuclear receptor binding SET domain protein 3)
- TFF2 (trefoil factor 2)
- PAPPA (pappalysin 1)
- CATSPERZ (catsper channel auxiliary subunit zeta)
- NPY4R (neuropeptide Y receptor Y4)
- HOXA10 (homeobox A10)
- PLEC (plectin)
- COL11A2 (collagen type XI alpha 2 chain)
- TMLHE (trimethyllysine hydroxylase, epsilon)
- ATP6V1G2 (ATPase H+ transporting V1 subunit G2)
- MARK2 (microtubule affinity regulating kinase 2)
- RGS14 (regulator of G protein signaling 14)
- MAPK14 (mitogen-activated protein kinase 14)
- ABCC3 (ATP binding cassette subfamily C member 3)
- TAT (tyrosine aminotransferase)
- PAPPA2 (pappalysin 2)
- HMGN5 (high mobility group nucleosome binding domain 5)
- SERPINA7 (serpin family A member 7)
- CMKLR2 (chemerin chemokine-like receptor 2)
- CD209 (CD209 molecule)
- RPS4Y1 (ribosomal protein S4 Y-linked 1)
- NDRG2 (NDRG family member 2)
- CTSF (cathepsin F)
- CRABP1 (cellular retinoic acid binding protein 1)
- TTC39A (tetratricopeptide repeat domain 39A)
- GAS6 (growth arrest specific 6)
- PDCD4 (programmed cell death 4)
- TMEM8B (transmembrane protein 8B)
- FGF5 (fibroblast growth factor 5)
- GRM7 (glutamate metabotropic receptor 7)
- ARHGEF17 (Rho guanine nucleotide exchange factor 17)
- MRPL41 (mitochondrial ribosomal protein L41)
- CACTIN (cactin, spliceosome C complex subunit)
- TMCC2 (transmembrane and coiled-coil domain family 2)
- ATF7IP (activating transcription factor 7 interacting protein)
- FGFBP1 (fibroblast growth factor binding protein 1)
- SLC9A8 (solute carrier family 9 member A8)

Decreased expression (98):
ACAD10, ADGRE5, ALG12, ALKBH4, ALOX12P2, ALS2CL, ARHGEF10L, ARHGEF16, ARSB, BAHD1, BRAF, C1orf159, C1QTNF3, CA5BP1, CASP3, CBL, CBX4, CLCN6, CLDND1, DARS2, DFFB, DHX8, EEF2KMT, FAN1, FGD1,
FKBP5, GAREM1, GFPT2, GLS2, GSTCD, HYI, IKZF5, IL22, IMPA1, IMPDH1, KCNK12, KDM5C, KIAA0894, KIF13B, KRI1, LMNB1, LRP3, MAP3K2, MCOLN1, MFAP2, MINDY3, MITF, MTCP1, MXD3, NDE1,
NDST2, NPY5R, NUP62CL, ONECUT2, OSMR, OTUB2, PARD6A, PCDHA6, PHACTR4, PLA2G3, PLIN3, POLR1B, POLR1F, PPL, PPOX, PRICKLE3, PROCR, RAB30, REEP4, RNASEL, RNF126P1, RNF2, RPL10L, SALL2, SEC61A2,
SGTA, SLC12A8, SLC12A9, SLC22A4, SLC25A23, SLC2A8, SMAD7, SMG1, STARD13, STK16, TBC1D12, TMEM62, TPCN1, TRAIP, TUBGCP5, WDR25, WDR91, ZBTB22, ZNF211, ZNF324, ZNF394, ZNF668, ZSCAN31
